Set: carbinoxamine-7138
Species: Homo sapiens
Database: Harmonizome dataset CMAP Signatures of Differentially Expressed Genes for Small Molecules
Set type: small molecule perturbation
Association: gene-small molecule associations by differential expression of gene following small molecule perturbation
Measurement: gene expression by microarray

Increased expression (98):
ABCB8, ACSL5, APBB2, APLP2, APP, ARHGEF16, ARHGEF2, ATOSB, ATP6V0E1, BIN1, C1QTNF1, CA5B, CCP110, CDK6, CEP70, CFAP69, CLN3, CNNM4, COQ6, CREM, CRTC1, DCAF17, DOP1A, DUSP3, DZIP1,
EFNA3, EPHB2, ERG28, FKBP5, GNA14, GPR107, GPR25, HOMER3, HOXC5, HPS1, IGLL3P, KLF6, KRT15, LHX2, LYL1, MAF, MAPK1IP1L, MAPK7, MAST3, MFHAS1, MFN2, MSL3, MTUS1, MYL4, NPM3,
NUP62CL, PCDHGA3, PDLIM2, PEX26, PEX7, PIP5K1A, PITX1, PLCD1, PLK4, POLR2J4, PPT2, PRKACG, PTN, PTPN11, RAB31, RAD23B, RANBP3, RARA, RCN3, RERE, RHPN1-AS1, RNASE2, SCAMP5, SCARB1, SECISBP2,
SERPIND1, SF3A2, SLC35A2, SLC35C1, SPATA2L, SPOCK3, SSH3, STK16, SUGP1, SULT1A2, TELO2, TH, TRIM25, TTC38, UBE3A, VAMP2, VPS37A, XYLB, ZFHX3, ZFP36L2, ZFYVE9, ZNF174, ZNF202

Decreased expression (98):
- KLHL21 (kelch like family member 21)
- HECTD4 (HECT domain E3 ubiquitin protein ligase 4)
- LPAR3 (lysophosphatidic acid receptor 3)
- PMPCA (peptidase, mitochondrial processing subunit alpha)
- RGL1 (ral guanine nucleotide dissociation stimulator like 1)
- REPIN1 (replication initiator 1)
- IL4R (interleukin 4 receptor)
- AARSD1 (alanyl-tRNA synthetase domain containing 1)
- OTUD3 (OTU deubiquitinase 3)
- UBL4A (ubiquitin like 4A)
- ANOS1 (anosmin 1)
- STEEP1 (STING1 ER exit protein 1)
- TCTA (T cell leukemia translocation altered)
- HOXC10 (homeobox C10)
- TGFBRAP1 (transforming growth factor beta receptor associated protein 1)
- WDR19 (WD repeat domain 19)
- AMFR (autocrine motility factor receptor)
- L2HGDH (L-2-hydroxyglutarate dehydrogenase)
- BIRC3 (baculoviral IAP repeat containing 3)
- TWNK (twinkle mtDNA helicase)
- FOXJ2 (forkhead box J2)
- SCRN3 (secernin 3)
- SGMS1 (sphingomyelin synthase 1)
- DENND4B (DENN domain containing 4B)
- SKIC2 (SKI2 subunit of superkiller complex)
- ZDHHC11 (zDHHC palmitoyltransferase 11)
- GTF2A1 (general transcription factor IIA subunit 1)
- ZFP36 (ZFP36 zinc finger CCCH-type)
- SUOX (sulfite oxidase)
- ACTN4 (actinin alpha 4)
- FIG4 (FIG4 phosphoinositide 5-phosphatase)
- ZNF227 (zinc finger protein 227)
- ROGDI (rogdi atypical leucine zipper)
- SETD1B (SET domain containing 1B, histone lysine methyltransferase)
- METTL8 (methyltransferase 8, tRNA N3-cytidine)
- GARRE1 (granule associated Rac and RHOG effector 1)
- DCAF4 (DDB1 and CUL4 associated factor 4)
- BBS4 (Bardet-Biedl syndrome 4)
- CCDC91 (coiled-coil domain containing 91)
- TESK1 (testis associated actin remodelling kinase 1)
- WLS (Wnt ligand secretion mediator)
- PPIP5K1 (diphosphoinositol pentakisphosphate kinase 1)
- ZNF443 (zinc finger protein 443)
- TGFB3 (transforming growth factor beta 3)
- BDNF (brain derived neurotrophic factor)
- FAM53C (family with sequence similarity 53 member C)
- SLC2A6 (solute carrier family 2 member 6)
- FAM86C1P (family with sequence similarity 86 member C1, pseudogene)
- CCDC69 (coiled-coil domain containing 69)
- MACO1 (macoilin 1)
- TIMM50 (translocase of inner mitochondrial membrane 50)
- PPP6R3 (protein phosphatase 6 regulatory subunit 3)
- WDCP (WD repeat and coiled coil containing)
- GBF1 (golgi brefeldin A resistant guanine nucleotide exchange factor 1)
- FBXO46 (F-box protein 46)
- FKBP14 (FKBP prolyl isomerase 14)
- SNHG20 (small nucleolar RNA host gene 20)
- MGC12488
- TTC33 (tetratricopeptide repeat domain 33)
- PTBP2 (polypyrimidine tract binding protein 2)
- CPQ (carboxypeptidase Q)
- RHOBTB1 (Rho related BTB domain containing 1)
- TRMT13 (tRNA methyltransferase 13)
- GALNT12 (polypeptide N-acetylgalactosaminyltransferase 12)
- SPAG1 (sperm associated antigen 1)
- TRAPPC11 (trafficking protein particle complex subunit 11)
- MON1B (MON1 vesicular trafficking associated B)
- MYLK (myosin light chain kinase)
- IMPACT (impact RWD domain protein)
- GRWD1 (glutamate rich WD repeat containing 1)
- SLC31A2 (solute carrier family 31 member 2)
- FGD1 (FYVE, RhoGEF and PH domain containing 1)
- RAB3A (RAB3A, member RAS oncogene family)
- ELAVL2 (ELAV like RNA binding protein 2)
- CDC42BPB (CDC42 binding protein kinase beta)
- TULP4 (TUB like protein 4)
- PARD6A (par-6 family cell polarity regulator alpha)
- TBC1D10B (TBC1 domain family member 10B)
- CAMTA2 (calmodulin binding transcription activator 2)
- ANKZF1 (ankyrin repeat and zinc finger peptidyl tRNA hydrolase 1)
- SRGAP2 (SLIT-ROBO Rho GTPase activating protein 2)
- ZNF112 (zinc finger protein 112)
- RNF220 (ring finger protein 220)
- LONRF3 (LON peptidase N-terminal domain and ring finger 3)
- INCENP (inner centromere protein)
- EFL1 (elongation factor like GTPase 1)
- DEF6 (DEF6 guanine nucleotide exchange factor)
- SMG1 (SMG1 nonsense mediated mRNA decay associated PI3K related kinase)
- ARSJ (arylsulfatase family member J)
- MMP1 (matrix metallopeptidase 1)
- HAUS6 (HAUS augmin like complex subunit 6)
- RANBP17 (RAN binding protein 17)
- WDR76 (WD repeat domain 76)
- SUGCT (succinyl-CoA:glutarate-CoA transferase)
- STARD13 (StAR related lipid transfer domain containing 13)
- ZDHHC24 (zDHHC palmitoyltransferase 24)
- KIAA0894
- OSTF1 (osteoclast stimulating factor 1)
